# Gefitinib_Hs 766T

Organism: Homo sapiens
Source: Harmonizome dataset Tahoe Therapeutics Tahoe 100M Perturbation Atlas
Set type: drug perturbation
Association: gene-drug perturbation associations by differential expression of gene following drug perturbation
Measurement: gene expression by RNA-seq

Gefitinib perturbation in Hs 766T cell line (Tahoe Therapeutics)

Increased expression (100):
CLU, LMO7, FOXO1, INTS6, MSN, CEMIP, FTH1, ITGA2, APLP2, FNDC3B, GRB10, ARHGAP21, KTN1, ANKRD33B, SEPTIN9, TGM2, N4BP2L2, PALM2AKAP2, COG6, NR3C1, RBM39, MYOF, GPRC5A, ESYT2, NFAT5,
SQSTM1, GOLGA4, EXT1, FNDC3A, KDM6A, HIVEP2, TRIO, OSMR, SCFD1, USP34, NRIP1, STC1, RAP1B, LNPEP, SMAD3, AKAP9, TRIP12, MBNL2, LIFR, SMG1, ARRDC3, CD46, CUL4B, MBNL1, KIF16B,
DHRS3, NCOA3, UBR5, SLC45A4, SLC5A3, SERINC3, PCDH1, RLIM, PICALM, ADAMTS16, CDKN2A, PCCA, EFNA5, MAP1LC3B, MT1E, SPAG9, SAR1A, PTPN13, FN1, CTNND1, CD44, DSCAM, PMAIP1, COPA, SKAP2,
HIVEP1, NUP98, PTK2, LRRFIP1, RPS6KA3, ANO6, FNIP1, PRELID2, OGA, STAG2, KCNK1, KMT2C, KIF1B, USP9X, PHLDB2, ITPRID2, LAMP2, HLA-E, RAB10, EIF4G2, NDRG1, CSDE1, DIAPH1, WDFY2, PIK3C2A

Decreased expression (100):
TIMP3, CD55, PTMA, IL1RAPL1, TMSB10, TPT1, S100A10, HLA-B, HSPA5, RPLP1, IFI6, HSP90B1, ZMYND8, TMSB4X, CAVIN1, RPL35A, B2M, RPL26, RPL36A, RPS21, ACTG1, RPS24, HMGA2, RPS6, LOC112694756,
IER3, RPLP2, IGF2, RPL8, PODXL, RPL12, SP100, RPL31, RPL34, ABI3BP, HNRNPA2B1, HIVEP3, DPYD, ZNFX1, GNAS, STAT1, ATP1B1, ANXA2, SEPTIN7, WSB1, ANO1, YWHAB, CUX1, MT2A, PTP4A2,
RPS25, HSPG2, MARCKS, RPS27A, F3, BLCAP, ZRANB2, TAX1BP1, SLC25A37, EPB41L1, TRIM56, SERPINE1, VCL, PGK1, PARP14, IFI16, SLC35F3, H1-0, PPARG, AHNAK, YBX1, MAML2, CAV1, ZBTB7A, LMNA,
KCNMA1, PKM, IFI44L, RND3, SAMD9L, PDE4D, RAD51B, TMEM165, TXNRD1, TM4SF1, RPL35, COL5A2, XAF1, RALY, MARCHF6, RPL36, KDM3A, MYL12B, RPL7A, S100A11, CALR, NFIA, CRACDL, IFI44, RPS27
